#  Increased resistance or sensitivity to bacteria in U-937, Legionella pneumophila 100.0 MOI

Organism: Homo sapiens
Source: BioGRID ORCS
Library: Bassik Human CRISPR Knockout Library (CRISPRn, knockout, Cas9)
Format: Pool, negative selection
Genes scored: 20561
Analysis: CasTLE
Hit criterion: Score.4 (FDR) = 1.0
Study: Jeng EE (2019), PMID 31540829

Phenotypic readout: cell proliferation|A negative CASTLE effect indicates increased sensitivity to  L. pneumophila, a positive CASTLE effect indicates increased resistance to  L. pneumophila|Hit genes are those that met a minimum FDR value of 10%

Hits (186):
- NCKAP1L: CasTLE Score 281
- ABI1: CasTLE Score 239
- BRK1: CasTLE Score 169
- ARPC4: CasTLE Score 169
- ACTR2: CasTLE Score 149
- ACTR3: CasTLE Score 140
- ARPC3: CasTLE Score 136
- LDLRAP1: CasTLE Score 133
- ARPC2: CasTLE Score 124
- PTDSS1: CasTLE Score 121
- ACTB: CasTLE Score 119
- ARPC4-TTLL3: CasTLE Score 118
- BLTP1: CasTLE Score 116
- CYRIB (CYFIP related Rac1 interactor B): CasTLE Score 107
- CAPZA1: CasTLE Score 96.5
- MYO9B: CasTLE Score 88.7
- CAPZB: CasTLE Score 88.1
- CYFIP1 (cytoplasmic FMR1 interacting protein 1): CasTLE Score 85.2
- MAP3K7: CasTLE Score 81.3
- FADD: CasTLE Score 80.1
- PGGT1B: CasTLE Score 79.9
- LTAP1: CasTLE Score 77.6
- PREX1: CasTLE Score 77.4
- VDAC1: CasTLE Score 71.6
- SPTSSA: CasTLE Score 66.1
- CCNC: CasTLE Score 66
- GAS7: CasTLE Score 65.4
- AC069368.3: CasTLE Score 64.6
- SPTLC2: CasTLE Score 64.3
- SLC5A3: CasTLE Score 62.5
- RAC1: CasTLE Score 62.2
- SPTLC1: CasTLE Score 60
- PLEKHO2: CasTLE Score 59.5
- BAP1: CasTLE Score 57.4
- MLLT1: CasTLE Score 56.3
- PICALM: CasTLE Score 55.8
- RALGAPB: CasTLE Score 55.4
- MED13L: CasTLE Score 55.2
- SPPL3 (signal peptide peptidase like 3): CasTLE Score 55.1
- SRSF6: CasTLE Score 54.5
- KAT6A: CasTLE Score 53.1
- FASN: CasTLE Score 52.8
- RAB10: CasTLE Score 52.3
- HSD17B12: CasTLE Score 52.2
- CASP8: CasTLE Score 52.1
- ZBTB2 (zinc finger and BTB domain containing 2): CasTLE Score 50
- PIK3R5 (phosphoinositide-3-kinase regulatory subunit 5): CasTLE Score 49.1
- GNA13: CasTLE Score 49
- PFN1: CasTLE Score 49
- TADA1 (transcriptional adaptor 1): CasTLE Score 48.4
- BCL11A (BCL11 transcription factor A): CasTLE Score 48.1
- LCMT1: CasTLE Score 47
- SUPT20H: CasTLE Score 46.5
- GPR84 (G protein-coupled receptor 84): CasTLE Score 46.5
- BRIP1: CasTLE Score 46
- BRPF1: CasTLE Score 46
- PLEKHF2: CasTLE Score 45.4
- TAF5L: CasTLE Score 45.2
- MICALL1: CasTLE Score 45
- TADA2B: CasTLE Score 44.3
- RAB14 (RAB14, member RAS oncogene family): CasTLE Score 44.1
- DOCK2: CasTLE Score 43.6
- NCAPG2: CasTLE Score 42.4
- ELOVL5: CasTLE Score 42.3
- WDFY3: CasTLE Score 42.3
- FBXO11: CasTLE Score 42
- KAT2A: CasTLE Score 42
- EXOC8: CasTLE Score 41.4
- BRD2: CasTLE Score 41.1
- PDS5A: CasTLE Score 40.5
- GNG5: CasTLE Score 40.5
- AP3B1: CasTLE Score 40.3
- LIPT2: CasTLE Score 39.9
- METAP1: CasTLE Score 39.7
- FANCI: CasTLE Score 39.3
- MOB4: CasTLE Score 39.3
- PEX10: CasTLE Score 39.1
- ERCC4: CasTLE Score 38.8
- USP7: CasTLE Score 38.6
- LCP1: CasTLE Score 38.6
- GNPAT: CasTLE Score 38.4
- TAF6L (TATA-box binding protein associated factor 6 like): CasTLE Score 38.3
- DSCC1: CasTLE Score 38
- TBC1D10B: CasTLE Score 36.9
- MSN: CasTLE Score 36.8
- ARHGEF2: CasTLE Score 36.6
- CERS2: CasTLE Score 36.1
- RCOR1: CasTLE Score 35.4
- MEN1: CasTLE Score 34.9
- ARHGAP17: CasTLE Score 34.7
- RARS2: CasTLE Score 34.5
- CAB39 (calcium binding protein 39): CasTLE Score 34.4
- SAMD1: CasTLE Score 34.3
- EXOC7: CasTLE Score 34.3
- YIPF5: CasTLE Score 34
- STRN: CasTLE Score 33.6
- MBNL1: CasTLE Score 33.3
- MAGT1: CasTLE Score 33.1
- PEX12: CasTLE Score 32.9
- ACTR1A: CasTLE Score 32.6
- CSNK1A1: CasTLE Score 32.6
- HTT: CasTLE Score 32.5
- CDK2: CasTLE Score 32.5
- P2RY8: CasTLE Score 32.4
- SNAPC3: CasTLE Score 32.3
- EXOC2 (exocyst complex component 2): CasTLE Score 31.7
- ZNF217: CasTLE Score 31.7
- U2SURP: CasTLE Score 31.2
- WDR48: CasTLE Score 31
- IPMK: CasTLE Score 30.8
- DCTD (dCMP deaminase): CasTLE Score 30.6
- TFRC: CasTLE Score 30.4
- ZDHHC5: CasTLE Score 30.2
- PMPCB (peptidase, mitochondrial processing subunit beta): CasTLE Score 30.2
- F2RL3: CasTLE Score 30.2
- XPO1: CasTLE Score 30.2
- WDR74: CasTLE Score 30.1
- CNOT4: CasTLE Score 30
- SAFB2: CasTLE Score 29.6
- SARS1: CasTLE Score 29.6
- SH3GL1 (SH3 domain containing GRB2 like 1, endophilin A2): CasTLE Score 29.5
- MRM2: CasTLE Score 29.4
- KDM2A: CasTLE Score 29.4
- HNRNPU: CasTLE Score 29.4
- ARF4 (ARF GTPase 4): CasTLE Score 29.4
- GET4 (guided entry of tail-anchored proteins factor 4): CasTLE Score 29.3
- MED12: CasTLE Score 29.3
- BCS1L: CasTLE Score 29.3
- MBTPS2: CasTLE Score 29.2
- KIF15: CasTLE Score 29.1
- RAB1A: CasTLE Score 28.4
- CDC16: CasTLE Score 28.2
- CFAP20: CasTLE Score 28
- B3GNT2: CasTLE Score 28
- PEX5: CasTLE Score 28
- FANCL: CasTLE Score 27.8
- CNOT1: CasTLE Score 27.7
- NME6: CasTLE Score 27.7
- TECR: CasTLE Score 27.7
- TRIM28 (tripartite motif containing 28): CasTLE Score 27.6
- CREB1: CasTLE Score 27.5
- MYLIP: CasTLE Score 27.3
- TMCC1: CasTLE Score 27.3
- EXOC5: CasTLE Score 27.3
- FANCC (FA complementation group C): CasTLE Score 27.3
- KCTD10: CasTLE Score 27.2
- F8A2: CasTLE Score 27.1
- RNF149 (ring finger protein 149): CasTLE Score 27.1
- F8A1: CasTLE Score 27.1
- RP4-559A3.7: CasTLE Score 26.9
- H3C15: CasTLE Score 26.9
- H3C14: CasTLE Score 26.9
- DMAC2: CasTLE Score 26.9
- SLC4A2: CasTLE Score 26.9
- SPC24: CasTLE Score 26.8
- MYH9: CasTLE Score 26.8
- WAS: CasTLE Score 26.6
- GOLGA8S: CasTLE Score 26.5
- SMARCAL1: CasTLE Score 26.5
- INTS3: CasTLE Score 26.3
- CAP1: CasTLE Score 26.3
- FNTB: CasTLE Score 26.1
- TAF1C: CasTLE Score 26
- CBFB: CasTLE Score 26
- NASP: CasTLE Score 25.8
- SMC2 (structural maintenance of chromosomes 2): CasTLE Score 25.5
- NELFA: CasTLE Score 25.5
- KRI1: CasTLE Score 25.4
- CCNH: CasTLE Score 25.2
- SLC25A36 (solute carrier family 25 member 36): CasTLE Score 25.1
- SUPT7L: CasTLE Score 25.1
- VPS13A: CasTLE Score 24.8
- MFAP1: CasTLE Score 24.6
- LRWD1: CasTLE Score 24.5
- ARMH3: CasTLE Score 24.4
- ARF6: CasTLE Score 24.4
- HSP90AB1: CasTLE Score 24.3
- AC006486.9: CasTLE Score 24.2
- MRPS18C: CasTLE Score 24.2
- ZFP36L2: CasTLE Score 24.1
- LENG1 (leukocyte receptor cluster member 1): CasTLE Score 24
- TARDBP: CasTLE Score 24
- GCN1: CasTLE Score 23.9
- RUNX1: CasTLE Score 23.9
- PITPNB: CasTLE Score 23.8
- RPL12: CasTLE Score 23.8

Cells: U-937 (Lymphoma Cell Line)
Setup: Bacteria Exposure, 18 Days, Legionella pneumophila 100.0 MOI
Phenotype: response to bacteria
